S1pr3 KO mouse GSE7191 sample 2557
Mus musculus, Enrichr library Gene Perturbations from GEO

Study: GSE7191
Set type: genes differentially expressed after knockdown, knockout, mutation or overexpression of the named gene
Resource: http://www.ncbi.nlm.nih.gov/geo/

Up-regulated or higher (227):
Acaa2, Ackr1, Acot13, Actr3, Acyp1, Ahcyl1, Akr1a1, Alas1, Aldoa, Ankrd13c, Anxa11, Ap2m1, Ap4s1, Apod, Apoe, Arl6ip1, Arpc4, Astn1, Atp1b3, Atp5c1-ps, Atp5f1a, Atp5f1c, Atp5mj, Atp5mk, Atp5pf,
Atp5po, Atp6v0b, Atp6v0e, Atp6v1b2, Atp9a, BC026585, Bsg, Hpca, Cadm1, Capns1, Ccdc6, Cd81, Cd9, Cdc42se2, Clip1, Clu, Cnih1, Cox5b, Cox6c, Cox7a2, Cox7b, Cpne6, Crym, Ctsl, Cyb561,
Dbi, Ddhd2, Dennd5a, Dnm1, Dscaml1, Dync1h1, Dynll1, Edf1, Eef1a1, Eef1a2, Eif4a3, Eno1b, Enpp2, Erdr1x, Ermp1, Fh1, Folr1, Fth1, Gfap, Glmp, Glrx3, Gm10221, Gm11353, Gm15772, GM19947,
Gnb1, Gng3, Golm1, Grb2, Gsk3a, Gstp1, H2bc4, H3c14, H3f3a, Hk1, Hnrnpm, Hsp90b1, Hspa2, Hspa5, Hspa8, Hspe1, Hsph1, Htra1, Icam5, Ifi27, Igf2, Igfbp2, Kifap3, Kl, Leng8,
Mal, Map1lc3b, Mapre3, Marchf6, Mdh2, Pfn2, Mrpl30, Mt1, Mt2, Mt3, Myl12a, Mypop, Nacc2, Ncdn, Ndrg1, Ndufa11, Ndufa2, Ndufa7, Ndufa8, Ndufa9, Ndufb10, Ndufb5, Ndufb9, Ndufs5, Nell2,
Nicn1, Nrgn, Pacsin1, Pcbp2, Pcp4, Pcsk1n, Pdha1, Pdhb, Pea15a, Pigs, Pld3, Pltp, Polr2f, Polr2k, Polr2l, Pomp, Ppia, Ppib, Prkcg, Prnp, Psd, Psme3, Ptk2b, Rab11b, Rab4a,
Rack1, Rasgrf1, Rbm3, Rbp1, Rgs8, Rnaset2a, Rnf181, Rpl19, Rpl23a, Rpl27a, Rpl27a-ps4, Rpl3, Rpl41, Rpl7, Rplp0, Rplp1, Rps10, Rps15a, Rps18-ps6, Rps23, Rps26, Rps27rt, Rps28, Rps5, Rps6,
Rps7, Rsrp1, Rtn3, Saraf, Scd2, Schip1, Sdc4, Sdhc, Sem1, Septin4, Sgk1, Sh3bp1, Slc23a3, Slc32a1, Smap2, Sncb, Snhg11, Sod1, Sparc, Spock1, Srsf2, Ssrp1, Ssu72, Stxbp1, Suclg1,
Susd6, Syp, Taf10, Tef, Tmed4, Tmem250, Tmsb4x, Tpi1, Tpt1, Tsc22d1, Tspan7, Ttr, Tubb3, Tubb5, Uba2, Ubb, Uchl1, Unc50, Uqcr10, Uqcrb, Uqcrc2, Uqcrh, Vps28, Vti1b, Washc2,
Wdr6, Ywhah

Down-regulated or lower (373):
2900097C17RIK, Aatk, Abcd3, Actb, Adcy2, Ago2, Agrn, Aimp1, Alcam, Aldoc, Ank, Aopep, Ap1s1, Ap2b1, Apba2, Apbb1, Hap1, App, Aqp4, Arf1, Arf3, Arfgap2, Arhgdia, Arhgef25, Arih1,
Arl2bp, Arl6ip5, Arpc2, Arpc3, Arxes2, Atp13a2, Atp1a1, Atp1a2, Atp6v0c, Atp6v0e2, Atp6v1a, Atp6v1d, Atxn10, Atxn7l3, Azin1, B2m, Basp1, Bbln, BC037034, BC094435, Bcat1, Bdnf, Bnip3, Bpnt2, Brox,
C1qa, C1qc, Cacna1a, Calm2, Calm3, Camk2a, Capn1, Cbfb, Cdh2, Cfl1, Chchd10, Chgb, Cic, Ckb, Clk1, Clptm1, Cmip, Cntn1, Cog6, Copa, Cox6a1, Cox7c, Cplx1, Cplx2, Csnk1e,
Csnk1g2, Cst3, Ctnnb1, Ctnnd2, Ctsd, Cxxc1, Cyc1, Cyfip2, Dcn, Dctn1, Dhrs1, Dhrsx, Dkk3, Dlg4, Dlgap4, Dmtn, Dnaaf10, Dnaja1, Dnajc5, Dnajc7, Dock9, Dolpp1, Dpp6, Dync1i1, Dynll2,
Dynlrb1, Dynlt1a, Ece1, Eef2, Efna3, Egln2, Egr1, Ehmt2, Eif1b, Eif4a2, Eif4g3, Elavl3, Elovl5, Epn2, Fabp7, Fbxw7, Fdft1, Fkbp1a, Fkbp8, Foxo4, Fscn1, Rufy3, Gaa, Gabra2, Gabrg2,
Gad1, Ghitm, Glg1, Gm11847, Gm4354, Gm6570, Gm9222, Gnai2, Gnao1, Gnas, Gnb2, Gpd2, Gpr162, Gpr27, Gpr37l1, Gps1, Gria1, Gria2, Grin1, Grin2c, Grina, Gstm1, H3f3b, Hba-a1, Hbb-b1,
Hcn2, Hdgf, Hgs, Hopx, Hsp90aa1, Hsp90ab1, Hspd1, Igf1r, Inpp5j, Irs2, Jund, Kcna1, Kcnma1, Kdelr1, Kif1a, Kif5a, Kif5b, Kif5c, Klf13, Klf9, Laptm4a, Lats2, Ldb2, Limk1, Llgl1,
Lmo4, Lmo7, LOC674800, Lrrc58, Ly6c1, Ly6e, Ly6h, Lypla2, Map1lc3a, Map2, Mapk8ip1, Mapk9, Mcrip1, Med27, Mef2c, Mef2d, Meg3, Mfge8, Mir686, Mlf2, Mllt11, Morf4l2, Mprip, Psap, Mycbp2,
Myl12b, Napb, Ndfip1, Ndrg4, Ndufs3, Nefl, Nek7, Neurod2, Nfe2l1, Nfix, Ngef, Nnat, Nomo1, Nop10, Npdc1, Nr2f1, Nr4a1, Nrep, Nsf, Nsg2, Nucleolin, Oaz1-ps, Ociad1, Ogdh, Or13j1,
P4hb, Pabpc1, Pabpn1, Pafah1b1, Park7, Pcdhga10, Pcid2, Pcyt2, Pde1b, Peg3, Pfkm, Pgk1, Phxr4, Pik3r2, Pip5k1a, Pja1, Plekhb2, Plk2, Plk3, Plp1, Plpp3, Ccn3, Polr2a, Polr2m, Ppdpf,
Ppp2r1a, Ppp2r2b, Ppp2r5a, Ppp3ca, Ppp3r1, Prepl, Prkacb, Prkar1b, Prp2, Prpf19, Psma3, Psmc6, Ptgds, Ptma, Ptms, Ptp4a1, Ptprs, Ptpru, Pum2, Pura, Rab6a, Rabac1, Rangap1, Rap1gap, Rasgrp1,
Rfng, Rhoa, Rnasek, Rnf10, Rnf11, Rnf112, Rnf14, Rnf167, Rngtt, Rogdi, Rpl21, Rpl22l1, Rpl28, Rpl34, Rpl37a, Rpl5, Rps11, Rps2, Rps6ka4, Rraga, Rtn1, Rxrb, Scamp3, Scn1b, Sec16a,
Sec61a1, Selenot, Septin7, Septin9, Serinc3, Serpina3n, Serpini1, Sf3a2, Sf3b1, Sgta, Skp1, Slc22a17, Slc25a36, Slc25a4, Slc3a2, Snap25, Snap91, Snrpb, Socs5, Sparcl1, Spats2, Spop, Sprr1b, Sprr2e, Sptbn1,
Sptbn2, Srsf11, Sst, St6galnac5, Stk40, Stmn1, Stom, Sult4a1, Sumo3, Syn2, Syt1, Syt11, Tcf4, Tenm2, Thra, Timm13, Timm17a, Tmed7, Tmem165, Tmem191, Tmsb10, Tnpo3, Tomm34, Top1, Tpp1,
Trappc3, Tuba1b, Tuba1c, Tubg1, Tyk2, U2af2, Ubc, Ube2l3, Ube2r2, Ubp1, Uqcr11, Vamp2, Vsnl1, Wbp1, Xist, Ybx1, Ypel3, Ywhaz, Zbtb20, Zc3h3, Zfr, Zmynd11, Zwint
